Organism: Homo sapiens
Source: KnockTF
Method: differential expression after knockdown or knockout of a transcription factor or cofactor; direction is not given

Most changed genes, in the source's order (500):
TRHDE, CHST5, SOSTDC1, TTYH1, TSPAN8, SOX18, FOXE1, PRB2, PRB1, PERP, SOX21, SOHLH1, CDKN2A, GAGE1, GAGE12B, MYO5B, FOXS1, HEYL, XKR7, SOX8, VWA5B2, GAGE2A, DBH, PDCD1, KCNT1,
RXRG, PRB4, SALL3, PRR15, OLFM4, KLHL9, CHST9, LRRC3, PPP2R2B, KRT17, SPON1, GAGE2E, SOX3, C9, KRT13, GJB1, COL11A1, MPPED1, PADI2, BOK, DMRTA1, RBM7, GAGE13, HHIP, PRKCB,
CADM1, CLIC5, KCNQ1, TFF3, CLUL1, PDE9A, SMPDL3B, KRT14, SNTG2, FA2H, HP, FGF19, BMP8B, KLHL32, PTEN, MATN2, MYH14, HAP1, GFRA1, IGF1, LYZ, PLAA, FREM1, IFT74, ITGB2,
FZD6, NALF2, DDC, TOX3, GABBR2, TUBBP5, TAFA5, TMPRSS5, COBL, PLLP, LIPG, FGF10, NEBL, EXTL1, ELAPOR1, GATA2, MLLT3, HEY2, PCDHGB5, KCND3, B3GNT7, MYCN, ANO5, CKMT1B, BMP5,
PCP4L1, RGS6, ATAD1, SEMA3B, VWF, PREX2, RAB37, FABP7, ZNF488, MTAP, SLIT3, PTPRB, MEG3, CENPV, MMP11, HTR2B, SOX1, PCDH15, AGXT, TRPM2, CP, INHBC, EPCAM, SYNM, TSTD1,
PKD1L1, RIMKLA, MOBP, MPPED2, DHRS9, GLI1, C2orf15, DMRTA2, MEOX2, SLC25A33, SFRP1, KCNJ10, HLF, PAX9, MASP1, SLC1A7, CCL24, TLCD4, KRT42P, DOK7, TMEM105, FOXA2, FUT9, GRK1, HAL,
EMID1, C7orf57, SCUBE3, FOXQ1, LCAT, ATP2A3, SORCS3, GPR179, SLITRK2, NKD2, CPZ, PODXL, AMN, EDIL3, TSPAN18, NLRP2, CFAP107, CYP26A1, RAB3IP, ARX, DAZ4, KIF1A, GATM, EFNA1, C6orf15,
CCKBR, SOST, GAGE12F, HAS3, LACTB2, CADM2, RAET1L, SCRG1, LSR, CLEC4F, ADCYAP1, ARK2C, RPE65, PLEKHB1, ZG16B, CHODL, PLEKHA7, NUP210, ZNF695, SPTB, INHBE, ZIC1, SLC5A1, PPL, SLC8A2,
LRRTM2, PTCH1, OTUD7A, DSP, ZBTB7C, TTC16, EML5, RHPN2, CNDP1, KCNQ2, CLIC6, ZNF711, B3GALT2, CALB1, PPP1R14C, PPP1R16B, MGST2, CCDC120, ACTBL2, MFNG, HCK, MAG, PELI2, DOK5, HOPX,
CD96, HGFAC, NPR3, SERPINB10, RASL11A, SMOC2, CELF2, PIWIL1, PTER, MYOM1, TPD52L1, EPHA3, EDN1, ABCG1, SERPINA5, ARHGAP9, HSD17B7P2, MANEAL, CPM, IGFL4, MAFA, ASXL3, FAM124B, FOXL1, SEC14L5,
JAG2, DSCAML1, DACH1, KPRP, RENBP, NRAP, ANO9, FGD3, MYEF2, DDAH1, ZFP57, SPECC1, EPHB6, TMEM163, SLC5A11, ALOX15, BIK, RAP1GAP2, HAPLN2, PTPRR, PLCG2, TRPC6, MAT1A, FBXO15, OCLN,
SUN3, RARRES1, MYLK2, BCAR3, CXADR, SLC6A14, NOG, PLAGL1, PAGE4, DPYSL5, RYR1, LGALS3, SFRP4, FAM182A, POF1B, LGMN, LMX1B, PTPRZ1, CNKSR2, EPB41L3, SDR16C5, TGM3, FGFR3, ADAP1, UNC5CL,
FIBCD1, NTRK2, PRSS22, TM7SF2, CPNE8, CDKN2B-AS1, CXCR4, KLF15, CHL1, HOOK1, DRD2, SPRR2D, FAABTP, VPREB3, DHRS2, ZNF763, ERMN, COL4A4, SCG3, RBM47, OLFM1, BMP7, GPR37, CACNA2D1, C3orf70,
OLIG2, FSTL4, KIF26B, NOL4, PRUNE2, KLK10, TCEA2, C16orf89, FRAS1, MAF, AFAP1L2, HLA-DOA, STMN2, KIT, MBP, SERPINA9, GHRL, MYT1, ZIC4, YEATS4, CYP3A4, SLAMF7, KRT16, TOX2, SLC30A8,
CLVS2, RNF152, PLA2G4D, AMY2B, ZNF560, TM4SF20, ASAH2, MARVELD2, PDGFD, FREM2, NRARP, SCIN, NRTN, GFI1B, IL12RB2, ESR2, CCDC160, FGFBP3, HLA-DMB, FGFR2, KCNH8, POU3F2, CGN, CYP3A7, REC8,
CLDN22, MIAT, PIP4K2C, TNFRSF10D, TFAP2A, LIMS2, LPL, CXXC4, RPH3A, LEFTY1, KIF26A, ZFHX2, ROPN1, CEND1, PSTPIP1, HRC, BCAS1, RYR3, SHBG, GAGE10, SLC7A9, PARD6A, ATP2B3, ITPK1, TRDN,
GP6, CAPS, ARAP2, BRSK2, RAMP1, CD24, CDH26, SH2D3A, TECRL, IFI27, CABP1, EYA1, PKLR, KLHDC7B, SLC9A2, NHLRC1, CHMP4C, SOX13, KLK11, SKAP1, COL11A2, MYO5C, FBN3, ATP8B4, GRHL1,
NOXA1, MYOM2, CORO2A, PPARGC1A, NINJ2, SLC15A2, CHCHD10, S100P, DDIT3, PLCH2, LRFN5, MDFI, VAMP8, TREH, SALL1, ADAMTS17, KNDC1, GPR55, CHRD, MBD6, GRIN2B, MANSC1, ENPP2, DLL1, LINGO1,
MGAT4A, PLEKHG6, RHOU, CIROZ, OPCML, GARIN5A, ITGB4, WSCD2, PLCH1, TMEM117, F8A3, PHACTR3, UBD, FNTB, RASSF2, SCARNA7, SYTL4, IRX4, LIMCH1, GPR143, HSPA2, TSPAN7, ZFP3, HIPK4, BMP8A,
SRRM4, SYP, DNAH9, HOXA9, FSTL5, MDM2, RAB33A, SAMD3, SEMA4D, MAK, STK32A, GRIN3B, SLC35E3, CBFA2T3, ARC, SLAIN1, ASPNAT, RASEF, A4GALT, NMUR1, BCL11A, VSNL1, PRSS16, FADS2, IGSF11

Perturbed factor: RELA (DataSet_03_399)
